Organism: Homo sapiens
Source: Enrichr library HDSigDB Human 2021
Set type: gene signatures collected for Huntington's disease research
Resource: https://www.hdinhd.org/

Genes (211):
NCEH1 ATAD1 KIF2A UBE2E3 TMEM33 CHIC1 EIF2AK1 UGCG DR1 LRFN5 INSIG2 CCDC127 SLC30A9 WDR82 RIT2 MASTL FBXO45 PTDSS1 RAB6A GABRA1 SEC62 ASNS PSMD12 GFM1 RTN3
IDNK PKP2 USP45 ACBD5 ACSL4 RAB11A REPS2 HSPA9 PDHA2 SENP5 CPTP DYNC1LI1 NAPB PRKAA2 RHOT1 FYN CSDE1 GOT1 VMA21 IMMT MANEA UBE2NL RAB23 PSMC6 GLS
CTNNA2 ACTR10 TMX3 LGR4 TMEM177 ATP11C PSMD2 USO1 MRRF COPS3 TPP2 SERINC1 CCNC TRAPPC2 TRAP1 PAFAH1B2 RDH11 SLC35A5 MAP2K4 ABCD2 CDH10 SUGT1 PAIP1 UBE2V2 COPS2
DDX1 UQCC1 TFG SNX6 YARS2 LEPROTL1 LRPPRC GART RAB6C NOL11 CUL4A NAPG WDR12 EHD3 DNAJC12 LRP11 TMED5 GARS1 PDHX NDUFS1 MAPK8 UBE2N TAX1BP1 NAP1L2 CALU
CACUL1 SDHA PDZD8 VPS41 TAPT1 REEP5 ESF1 DLAT RRAGB BMERB1 TFCP2 UAP1 NEMF RNMT HNRNPA3 MTMR6 POLR2M UBE2E1 TIGAR APP GTF2B DDX25 AAR2 CAB39 MMGT1
SMAD2 SCOC CCDC25 ANAPC2 PDHA1 MTMR7 CERT1 TMEM169 RNF14 COPB2 IPO5 HIF1A PNPLA8 PGAM5 UBA3 TOX3 STRAP DNM1L TM9SF3 IMPA1 SEC23A TNFRSF21 TMEM150C MAEA SUCLA2
EIF4G2 SGPP1 HOMEZ CHP1 ASB8 SMAP1 ARMCX1 LTV1 WDR37 NXT2 FUNDC1 CS PRNP CSE1L ZDHHC3 RNF11 WARS1 ANXA6 ARCN1 IDH3A MPHOSPH10 NDP PDCL NUDCD1 SPRN
DLD PDE4D OLA1 SLC41A2 SMS HBS1L PSMD1 CUL1 SESTD1 RARS1 PPP2R3C CTNNB1 SLC25A12 RNF128 MFF DSTN ATG4B TMEM126B PEX13 TXNL1 CAB39L USP14 PLAA CCT8 STAM
GDPD1 RAB6D UFM1 STEEP1 CLCN3 MOB4 SLC25A46 RAB18 SRPK2 CDC50A NDFIP1

Gene list: Striatum RNA M1 Module (Turquoise) PMID26900923
Study: PMID:26900923
